O-Nitrosotoluene
Homo sapiens, Enrichr library LINCS L1000 Chem Pert Consensus Sigs

Set type: genes differentially expressed after treatment with a drug or compound
Resource: https://maayanlab.cloud/sigcom-lincs/#/Download

Up-regulated or higher (246):
ACAT1, ACKR3, ADI1, AEBP1, AK1, AK4, AKR1B10, AKR1C1, AKR1C2, ALDH1A1, ALDH3A1, ALOX5, AMDHD2, ANKRD28, ANPEP, ANXA5, ARG1, ARHGEF12, ARHGEF6, ARL4C, ARL8B, ASPH, ASPN, ATP2A3, AZU1,
BEX1, BMP2, BPI, BTN2A2, C1R, C1S, CA2, CADM1, CCL8, CCN5, CCR2, CDH2, CEACAM6, CELF2, CHN1, CIRBP, CITED2, CLDN7, CLIC4, COCH, COL10A1, COL11A1, COL15A1, COL1A2, COL5A1,
CSRP2, CST7, CTSA, CTSE, CXCL10, CXCL11, CYBB, CYCS, DAAM1, DCBLD2, DDR2, DDX60, DHRS2, DHRS7, DNAJA3, DNAJC13, DNTT, DPYSL2, ECM1, EDEM1, EEF1A2, EFNB2, EGF, EGFL6, EIF1AY,
EIF2AK3, ELANE, EMC3, EMP3, EPYC, F13A1, F2RL1, FCGR3B, FGF13, FGFR4, FGG, FMO2, FRY, FRZB, GALNT3, GCH1, GHITM, GLS, GPC3, GPNMB, GREM1, GSAP, GUCY1A1, HBB, HBD,
HERC5, HERC6, HLA-DPA1, HLA-DQA1, HLA-DRB1, HLA-F, HLA-G, HLX, HMGCS2, HSD17B11, HSPB8, IARS2, IFI27, IFI44, IFI44L, IFI6, IFIT1, IFIT3, IFIT5, IL1R1, IL6ST, IRF7, ISG15, KLF11, KRT8,
LAIR1, LAMP3, LMO3, LPAR2, LSM5, LY96, LYN, LYST, MAFB, MAP1LC3B, MAPT, MCUB, MDK, MED1, MME, MNDA, MX1, MX2, MXI1, MYB, NCF4, NETO2, NPY, NR0B1, NRCAM,
NRIP1, NRN1, NUP58, OAS1, OAS2, OAS3, OASL, OPN3, OXA1L, PCDH17, PCDH9, PCNA, PDGFC, PDGFD, PELI2, PFDN4, PFKL, PHYH, PLK2, PNMA2, POU4F1, PPIF, PPP1R1A, PPP2R3A, PPP2R5E,
PRDX2, PRKCB, PRR15L, PRTN3, PSMD6, QPRT, RARRES2, RBP1, RCAN1, RCHY1, REEP5, RHOBTB3, RNASE1, RND3, RPP38, RRAGD, RSAD2, S100A8, S100P, SATB2, SCARB2, SELENOP, SERPINA5, SERPING1, SFRP4,
SKAP2, SLC16A1, SLC16A6, SLC25A24, SLC26A2, SLC38A1, SLC39A8, SLC7A11, SLK, SLPI, SOX11, SPARCL1, SPATS2L, SPCS1, SPON2, SSBP2, STARD13, STC2, STEAP1, STX3, SUPV3L1, TCL1B, TDO2, TMEM140, TMSB15A,
TNFAIP6, TNFSF4, TPD52, TPSAB1, TPSB2, TRH, TRIB3, TSC22D2, TSPAN13, TSPAN8, UBE2E3, UCHL1, VAT1, VCAM1, VDAC1, WSB1, XAF1, ZCCHC14, ZEB2, ZNF12, ZNF91

Down-regulated or lower (246):
MMP7, DKK4, PLAT, CPS1, MRPL58, TIAM1, TNFAIP2, TBL1X, FEZ1, CST6, ALDOB, DNAJC12, NOTCH1, CST1, CYP1B1, GFAP, BPHL, ARNT2, IRF8, COL4A6, NSDHL, FGFR3, SERPINB6, CDC42EP3, ID1,
PPFIBP2, AGR2, MAP2K6, GABRP, FOXC1, PAPSS2, ID3, TMT1A, CNDP2, LEPR, CCNF, CDCA4, TM4SF20, PRKCA, TPM2, ASCL1, TRIM29, ADGRG6, LXN, PTX3, ACTG2, CD1C, RRP8, PRPF4, AXL,
DNPH1, EPHA3, NFIB, GPSM2, RGS10, QPCT, NUSAP1, KRT14, DACH1, NAT1, DEGS1, GJA1, SEMA3F, NXN, TP63, NELL2, NUP85, RGCC, S100A7, MEST, OSR2, MAP4K4, CDK19, FXYD6, DHRS3,
SAT1, BID, PLOD1, SCRG1, RRAS, C3, SEMA5A, CFB, ADA, SNCAIP, WIF1, HERPUD1, NDRG1, FZD10, LTBP1, CCNB2, IGFBP6, CEMIP, COL9A3, TIMM9, ARG2, LPAR1, CHEK2, LGALS2, KRT23,
SIX2, P4HTM, CX3CL1, MARCKS, OMG, ESR1, ASRGL1, OSBPL3, MT1G, ACOX2, IKZF1, UPK1A, DNAJB6, TRPS1, CD1E, ADAM28, SERPINB9, METRN, ITGB4, CRABP2, KCTD12, MGP, CISD1, SI, S100A6,
GNAL, VWA1, CSRP1, FARP1, GAS2, CTSH, RAB40B, ATOX1, GSTZ1, KANK1, UPK1B, HAPLN1, AQP3, TK1, TNFSF10, NVL, KRT7, DIPK1A, HAMP, LRP4, FNBP1, CHST2, PUDP, FBP1, KRT17,
TBL1XR1, MARCO, ANXA1, BCHE, CIT, PITX1, PLPP1, SRPX, MEOX2, OLFM4, SPOCK1, SERPINA3, FBXO21, SCGB2A2, ABCC5, DEFA6, TNC, PLPP3, PLCL1, CSTA, LITAF, SEC14L1, LGALS1, NFATC3, GAD1,
AGO2, JADE2, PIGB, TOB1, CDC42EP4, POLG2, ACOX1, MTTP, ACSL5, ADGRE5, COTL1, NPIPB3, MAN1C1, TGFBI, DUOX2, GMDS, HSPA8, RPS6KA2, S100A2, PCP4, DMD, APOD, SULT1E1, SOX9, HMMR,
HSPH1, SCGB2A1, UCHL3, SPIB, NTRK2, PDLIM4, TGM2, KRT6A, CEACAM1, DES, CD40, DKK1, ENC1, CST4, CD9, ACOT7, CCL19, CDC42, NRGN, MAGEB2, IGFBP1, ZCCHC24, CTH, TXNDC9, TSC22D1,
SLC16A5, PCLAF, RNPS1, COL4A5, GLUL, LARP6, NANS, FNTA, CDC25B, DEFA5, DNAJB1, HBEGF, KIF20A, TUBA1A, PRPF19, KRT5, MSMB, CXCL14, NFIL3, BIRC3, PLCB1
